Organism: Rattus norvegicus
Source: Enrichr library DrugMatrix
Set type: genes differentially expressed in rat or human cells and tissues after a compound
Resource: https://ntp.niehs.nih.gov/drugmatrix/

Up-regulated or higher (295):
Abcb11, Abcb6, Abcc3, Acaa2, Acadl, Acbd6, Acsl4, Adora3, Afg3l2, Akr1a1, Akr7a3, Alas1, Alkbh3, Ap2m1, Apoa1, Apoa2, Arf4, Arhgap8, Arpin, As3mt, Atf3, Atp2b1, Atp5f1c, Atp6ap2, Bag3,
Banf1, Bcap31, Bkgd, Bnip3l, Bola1, Bsg, Btg2, C1qbp, Cavin3, Ccng1, Cd14, Cdh17, Cdip1, CES5, Chac1, Chmp5, Chst10, Churc1, Cidea, Cipc, Clic2, Clk4, Cmbl, Comtd1, Cops4,
Cops9, Cox14, Cox19, Cpt1a, Creg1, Ctsl, Cxcl9, Cyb5a, Cyp1a2, Cyp2c6, Cyp3a18, Cyp3a23-3a1, Cyp51, Ddc, Ddx27, Decr1, Degs1, Desi2, Dhdds, Dhrs1, Diaph1, Dnajc15, Dnpep, Dph3, Dynll2,
Echdc2, Eif3g, Eif3h, Eif4ebp1, Eif5, Enc1, Ephx1, Ephx2, Esd, Ets2, F10, Fabp1, Fabp2, Fabp7, Fam3a, Fam98a, Fcgrt, Fkbp11, Fkbp1a, Ftcd, Gadd45a, Gars1, Gda, Gdf11, Glod5,
Glyatl2, Grhpr, Gsta2, Gsta3, Gstt3, Haao, HIST1H4B, Hmga2, Hmgn1, Hprt1, Hrg, Hsd3b7, Hspa8, Hspb8, Hspe1, Icam1, Ifrd1, Igfbp2, Immt, Inmt, Irak1, Itpa, Jagn1, Klf6, Kmo,
Lactb2, Lamp1, Lamtor1, LOC679725, Luc7l2, Mag, Maml3, Map2k5, Mfsd2a, Mgmt, Micos10, Mif, Minpp1, Mrpl16, Mrpl17, Mrpl18, Mrpl21, Mrpl32, Mrpl43, Mrps30, Mrps33, Mtx2, Naxd, Naxe, Ndel1,
Ndufa3, Ndufa5, Ndufb11, Ndufb8, Ndufs2, Nedd8, Nfe2l2, Nipsnap1, Nit1, Nlgn2, Nme1, Nme2, Nob1, Nqo1, Nr1h4, Nsmce1, Ntmt1, Nudt7, Nup37, Nupr1, Odc1, Osbpl9, Osgin1, Pabir1, Park7,
Pbld1, Pdcd2, Pdf, Pdlim1, Pecr, Pgam1, Pgcka1, Phpt1, Pmp22, Pnpla2, Pon1, Popdc2, Ppa1, Ppcs, Ppp4r3a, Prelid1, Psma2, Psma4, Psma5, Psma6, Psmb3, Psmb4, Psmb7, Psmc1, Psmc2,
Psmc4, Psmd11, Psmd13, Psmd2, Psmd4, Psmd5, Psmd6, Psme1, Psme4, Ptgds, Ptpn21, Pts, Pyroxd2, Rab11a, Rab6a, Ran, Rbbp7, Rbis, Reep6, Rexo2, RGD1561181, RGD1563521, RGD1564906, RGD1565157, Rheb,
Rnf128, Rnf139, Rnf19a, Rpl21, Rpl23, Rpl32, Rpl39, Rps11, Rps15, Rps17, Rps20, Rps3a, Rps6, Rps8, Sar1b, Sars1, Sdc2, Serp1, Serpina10, Shfl, Slc22a18, Slc25a33, Slc26a8, Slc39a4, Smad5,
Smpdl3a, Sod1, Sod2, Spp2, St3gal6, Stbd1, Sub1, Sumf2, Tbca, Tbce, Tcp1, Tgoln2, Timm10b, Tmed10, Tmed9, Tmem134, Tmem150a, Tmem218, Tmem41a, Tmem50a, Tpsb2, Tpt1, Tsku, Ttc1, Tubb4b,
Txn1, Ubald1, Ube2b, Ubl3, Ubqln1, Ugdh, UGT1A6, Unc50, Uqcc2, Uqcrc2, Uqcrh, Urah, Urod, Use1, Usp14, Vdac2, Vdac3, Vps29, Yipf5, Ywhag

Down-regulated or lower (305):
Oaf, Ccl6, Slc38a3, Aldh3a2, Hpn, Hp, Kynu, Pck1, Lamp2, Selenow, Insig2, Slc40a1, Cdc42, Dpyd, RGD1565889, Adi1, Hacd2, Serpina3m, Abcc6, Hnrnpm, Agpat2, Baat, Aadac, Avpr1a, Mpc1,
Fads1, Acly, Gbe1, Lipc, Cd74, Stap2, Col18a1, Alas2, Dek, Shmt2, Arap1, Tat, Tmed2, Itih3, LOC120101643, Cd36, Cxcl12, Csrp1, Apoe, Sdhd, Cpb2, Acads, Katnbl1, Pttg1ip, Msmo1,
Itih4, Txndc12, Canx, Gdi2, Prph, Cyp2c11, Ei24, Acox2, Slc19a2, Bckdhb, Eif4g2, Plg, Atp5mc3, Cxxc5, Serpina11, Itm2c, Prkd3, Rida, Yrdc, Mgat4b, Rnase4, Akr1c14, Atp5mc1, Serpina3n, Stac3,
Prlr, Pebp1, Vkorc1, Pgrmc1, Uso1, Ugp2, Sec11a, Sparc, Tmpo, C4bpb, Fbp1, Scarb1, Smpd1, Rack1, Vps25, Prodh2, Bri3, Arf5, Hadh, Nt5e, Serf2, Lage3, Exosc5, Sec22b, Rpsa,
Ldha, Ahcy, Sult1e1, Acox1, Slco1a1, Dmgdh, Adipor2, Manf, Serpina3c, Fahd2a, Vtn, Sult2a1, Slc10a1, Lyz2, Pon2, Asic3, Smim14, Pklr, Cpn1, Cd302, Prg2, Fads2, Npm1, Fetub, Cyp2e1,
Sult1a1, HSD3B, Ebp, C3, Pigr, Slc6a13, Gckr, Rpl12, Cth, Ehhadh, C4bpa, Stard10, Abhd14b, Tyrobp, Rpl10a, Otc, Mtch2, Prdx2, Slc16a1, Rcl1, Mtarc1, Pgk1, Asgr1, Acsl1, Selenof,
Nedd4, Acadm, Slc25a10, Mbl1, Cyp2c22, Agxt2, Pfdn5, Myh9, Tm4sf4, Iah1, Slc66a2, Pah, Eef1b2, Rpl6, Eci3, Id3, Nudt4, Pnp, Ldhal1, Alcam, Rnf5, C9, P4hb, Adh1c, Apoa5,
LOC498277, Gamt, Anxa1, Mal2, Tsc22d1, Nrep, Dhtkd1, G0s2, Slco2b1, Serpind1, Cmpk1, Slc27a2, Sc5d, Snrnp25, Tmem205, Timm23, Apcs, Sephs2, Mat2b, Azgp1, Srd5a1, Slc25a3, Hal, Ang, Cept1,
Bet1, Adtrp, Dpys, Tram1, Serping1, Alb, Lcat, Pemt, Tmbim6, Echs1, Ctsc, Fcna, Fth1, Cdh1, Plac8, Dgat2, Ugt2b15, Sccpdh, Rpl10, Zfp36l1, C1qa, Gnmt, Akr1d1, Sigmar1, Tst,
Ces1c, Atp5f1d, Hspa5, Cd1d1, Comt, Cyp7a1, Pgrmc2, Ndufb10, Phb2, Crot, Hao2, Plaat3, Mgst1, Dio1, Acadvl, Prdx4, Hacl1, Klkb1, Gk, Nr1h3, SULT1C1, Atp5pb, Rarres2, Macrod1, Gjb1,
Ghdc, Khk, Lrp1, Nptxr, Pmvk, Pdia4, Gne, Atp5mc2, Dstn, Gls2, Hadhb, Mtarc2, Mpnd, Apoc1, Selenop, Abi1, Csad, Cp, Orm1, Sdf2l1, Scp2, Mrfap1, Dcxr, Mrps5, Cfi,
G6pc1, Slc22a7, Prdx1, C1qc, Nsdhl, Suclg1, Asgr2, Fasn, Slc37a4, Copz1, Gc, Fah, Cyp4f6, Hsd17b10, Cebpa, Pdia3, S100a9, Hsd17b6, RT1-Da, Cox5a, Retsat, Cdo1, Plpp3, Tacr1, Gstm1,
Cycs, Nit2, Ppp1r3c, Hsd17b2, Fgb

Gene list: Safrole-488 mg/kg in Corn Oil-Rat-Liver-5d
